Organism: Homo sapiens
Source: Harmonizome dataset Tahoe Therapeutics Tahoe 100M Perturbation Atlas
Set type: drug perturbation
Association: gene-drug perturbation associations by differential expression of gene following drug perturbation
Measurement: gene expression by RNA-seq

Increased expression (100):
PLOD2, SERPINE1, TRIO, CD44, FLNB, MYH9, HSP90AB1, FNDC3B, TXNRD1, ABCA1, PHLDB2, SLC12A8, PALM2AKAP2, LOC112694756, ERBIN, EXT1, HEG1, KLF7, UBA6, UACA, TPM3, PABPC1, DST, PICALM, PRKDC,
FLNA, PTPN14, MSN, COL5A1, DCBLD2, PKM, GBE1, ZNF841, NAV1, FN1, OSMR, ETS1, PDIA3, ASAP1, SEPTIN9, TEAD1, AFAP1, ACTN1, EGFR, MAP1B, CALU, H1-4, LDHA, YWHAZ, AXL,
MAP4K4, MICAL2, KPNA4, PTK2, TNIP1, ELL2, IQGAP1, ENO1, CENPF, ANO6, GLS2, BCL2L1, ITGB1, ASPH, IL6ST, UAP1, MARCKS, SET, AKAP12, NUCKS1, DYNC1H1, NEK7, SMAD3, EIF4G2, MACF1,
TPX2, ZEB2, PTBP3, CSDE1, ADAM9, ITGA3, FOSL1, ATP13A3, MGAT5, CD59, CTNNA1, RNF213, CLTC, EIF4G1, MT1X, RPL3, AHNAK, SAMD12, SETD5, SULF1, PLEC, ITGAV, SMYD3, TOP2A, AKT3

Decreased expression (100):
- HLA-B (major histocompatibility complex, class I, B)
- FTL (ferritin light chain)
- MT2A (metallothionein 2A)
- RPL35A (ribosomal protein L35a)
- TMSB10 (thymosin beta 10)
- HSPA5 (heat shock protein family A (Hsp70) member 5)
- PTMA (prothymosin alpha)
- TPT1 (tumor protein, translationally-controlled 1)
- ABI3BP (ABI family member 3 binding protein)
- GAPDH (glyceraldehyde-3-phosphate dehydrogenase)
- RPLP2 (ribosomal protein lateral stalk subunit P2)
- RPLP1 (ribosomal protein lateral stalk subunit P1)
- CAVIN1 (caveolae associated protein 1)
- RPS6 (ribosomal protein S6)
- VIM (vimentin)
- RPL34 (ribosomal protein L34)
- INTS6 (integrator complex subunit 6)
- RPL11 (ribosomal protein L11)
- YWHAB (tyrosine 3-monooxygenase/tryptophan 5-monooxygenase activation protein beta)
- NDRG1 (N-myc downstream regulated 1)
- RPL12 (ribosomal protein L12)
- HMGB1 (high mobility group box 1)
- RPS19 (ribosomal protein S19)
- RPS21 (ribosomal protein S21)
- ADM (adrenomedullin)
- RPS24 (ribosomal protein S24)
- GNAS (GNAS complex locus)
- HLA-A (major histocompatibility complex, class I, A)
- RPS8 (ribosomal protein S8)
- WSB1 (WD repeat and SOCS box containing 1)
- PHACTR1 (phosphatase and actin regulator 1)
- RPL26 (ribosomal protein L26)
- IER3 (immediate early response 3)
- S100A9 (S100 calcium binding protein A9)
- TLE4 (TLE family member 4, transcriptional corepressor)
- RPL27A (ribosomal protein L27a)
- RPL23 (ribosomal protein L23)
- RPL9 (ribosomal protein L9)
- RPL31 (ribosomal protein L31)
- IGFBP5 (insulin like growth factor binding protein 5)
- RPS29 (ribosomal protein S29)
- RPS23 (ribosomal protein S23)
- RPL38 (ribosomal protein L38)
- MYL12A (myosin light chain 12A)
- ZNF804A (zinc finger protein 804A)
- RPL37A (ribosomal protein L37a)
- LOC102724023 (glutamine amidotransferase class 1 domain containing 3B)
- RPS14 (ribosomal protein S14)
- UQCRB (ubiquinol-cytochrome c reductase binding protein)
- SLC25A36 (solute carrier family 25 member 36)
- DNAJA1 (DnaJ heat shock protein family (Hsp40) member A1)
- MYL12B (myosin light chain 12B)
- LMNA (lamin A/C)
- RPL32 (ribosomal protein L32)
- B2M (beta-2-microglobulin)
- EIF5B (eukaryotic translation initiation factor 5B)
- HLA-C (major histocompatibility complex, class I, C)
- EIF1 (eukaryotic translation initiation factor 1)
- RPL36 (ribosomal protein L36)
- RPS27A (ribosomal protein S27a)
- IFITM3 (interferon induced transmembrane protein 3)
- COX4I1 (cytochrome c oxidase subunit 4I1)
- RPL37 (ribosomal protein L37)
- RPS17 (ribosomal protein S17)
- ENO2 (enolase 2)
- RPL35 (ribosomal protein L35)
- RPS15 (ribosomal protein S15)
- SLIT2 (slit guidance ligand 2)
- S100A11 (S100 calcium binding protein A11)
- S100A6 (S100 calcium binding protein A6)
- SERF2 (small EDRK-rich factor 2)
- RPL5 (ribosomal protein L5)
- RPL27 (ribosomal protein L27)
- TM4SF1 (transmembrane 4 L six family member 1)
- NAP1L1 (nucleosome assembly protein 1 like 1)
- RPS13 (ribosomal protein S13)
- RPL28 (ribosomal protein L28)
- ADAMTS6 (ADAM metallopeptidase with thrombospondin type 1 motif 6)
- TMEM158 (transmembrane protein 158)
- EIF2S2 (eukaryotic translation initiation factor 2 subunit beta)
- RPL7A (ribosomal protein L7a)
- KDM3A (lysine demethylase 3A)
- ANKRD10 (ankyrin repeat domain 10)
- SDCBP (syndecan binding protein)
- IFITM1 (interferon induced transmembrane protein 1)
- TBCA (tubulin folding cofactor A)
- ZRANB2 (zinc finger RANBP2-type containing 2)
- RPS25 (ribosomal protein S25)
- PDCD5 (programmed cell death 5)
- GNB1 (G protein subunit beta 1)
- ISG15 (ISG15 ubiquitin like modifier)
- ACTG1 (actin gamma 1)
- LRRC23 (leucine rich repeat containing 23)
- RPL30 (ribosomal protein L30)
- SF3B2 (splicing factor 3b subunit 2)
- LGALS1 (galectin 1)
- RPL36A (ribosomal protein L36a)
- ABTB2 (ankyrin repeat and BTB domain containing 2)
- RPS27 (ribosomal protein S27)
- LAMP1 (lysosome associated membrane protein 1)

Gene list: Lidocaine (hydrochloride)_J82
Lidocaine (hydrochloride) perturbation in J82 cell line (Tahoe Therapeutics)
